Gene list: ACLY
Organism: Homo sapiens
Source: Harmonizome dataset LINCS L1000 CMAP CRISPR Knockout Consensus Signatures
Set type: gene perturbation
Association: gene-gene associations by differential expression of gene A following perturbation of gene B
Measurement: gene expression by L1000 assay
ATP citrate lyase. ATP citrate lyase is the primary enzyme responsible for the synthesis of cytosolic acetyl-CoA in many tissues. The enzyme is a tetramer (relative molecular weight approximately 440,000) of apparently identical subunits. It catalyzes the formation of acetyl-CoA and oxaloacetate from citrate and CoA with a concomitant hydrolysis of ATP to ADP and phosphate. The product, acetyl-CoA, serves several important biosynthetic pathways, including lipogenesis and cholesterogenesis. In nervous tissue, ATP citrate-lyase may be involved in the biosynthesis of acetylcholine. Multiple transcript variants encoding distinct isoforms have been identified for this gene. [provided by RefSeq, Dec 2014] (NCBI Entrez Gene Database, 47)
Link: https://ncbi.nlm.nih.gov/gene/47

Increased expression (250):
IFI27, DNAJA3, EIF1AY, IFITM1, SERPINB5, CEACAM5, SELENBP1, SDC1, HOPX, CA2, IFITM3, CHI3L1, MSMO1, ASS1, IFI6, NPTX2, CXCL2, MT1E, CFH, CP, HSPB1, JCHAIN, IFITM2, KRT14, SLPI,
LCN2, KDM5D, HMGCS1, MT1G, DLK1, UGT2B17, PI3, SLC39A8, THBS2, AQP9, ORM1, ARG1, GGH, CSTB, LAPTM4A, TACSTD2, EGR1, CSTA, IGFBP2, WFDC2, LMO3, OLFM4, ITM2C, CHST15, F9,
MECOM, GPRC5A, ACKR3, ECM1, SLC2A10, ZMAT3, S100A14, EXT1, ALDH2, VTN, SLC6A14, MSLN, ST6GAL1, DAAM1, SERPIND1, EHHADH, MT1H, SLC38A2, IL1R2, S100P, DNTT, EPHX1, ITIH3, CPB2, SERPINC1,
NOX1, MT1HL1, CEBPB, PPL, NT5E, SERPINA5, UGT2B15, HTRA1, AMBP, TRIM22, RBPMS, INHBA, HPD, PON1, TNFRSF17, SELENOP, SPINK5, RFTN1, MT1X, NSDHL, HPX, ZNF185, FMO3, SORBS2, RPS4Y1,
RARRES2, SPINK2, DNAJB9, TFPI, HERPUD1, FCGBP, C1R, MGLL, BST2, DNAJC12, TIMP3, ARID4A, RHOB, SLC27A3, GABRP, ADH1C, ATF5, BBLN, ANG, PROM1, LRRC17, APCS, C4BPA, HPR, DKK3,
MT1F, FABP1, CEMIP, PLG, MYO1D, MCOLN1, CYP2E1, ADH1A, PAPSS2, DDIT4, NRGN, TMT1A, CLCA4, APOA2, TPD52L1, LGALS4, ARHGDIB, PIGP, CFB, ACYP2, ATP6V1D, SEC62, CES1, HSD17B6, CRCT1,
KRT15, CTSH, SCRG1, RPS27L, CFHR2, PPP1R3C, SULT2A1, PLXNA2, CHAC1, ETNPPL, CD55, SF3B5, ASGR1, MT2A, CRP, YPEL5, H2AC6, AGXT, KLF5, CXCL1, HBB, IER5, S100A8, AHSG, ELOB,
GADD45B, BGN, MAT1A, UGT2B4, CKS2, DHCR24, SLC35A5, FKBP11, PYGB, CCDC28A, RBM47, TTC9, AKR1C4, PERP, RNASE1, HLA-DRA, QPRT, ALB, SNHG32, COL18A1, CEACAM7, TRIP6, RETREG1, COG7, MRPS33,
PELI1, NEDD9, RBM34, SSR4, SLC38A4, SYNPO, CETN2, LGR5, CYP2C8, KRT5, TFR2, SH3BGR, DDX3Y, NDRG2, EFEMP1, AUTS2, HBD, CA12, KLK10, MUC5B, FBXO2, SCEL, TMPRSS4, ZFAND5, MX1,
BFAR, C1S, TCF7L2, FGG, CRYBG1, ATF3, CDKN1A, ZNF277, GUK1, KRT1, LECT2, SHB, HYAL1, RND3, NNMT, IFI44, COXFA4, MPHOSPH8, ACOT13, CYP2J2, MZB1, CD74, METRN, CYP2A6, RAPGEF2

Decreased expression (250):
ACLY, SLC4A4, NTS, TUBB6, TIMM22, FASN, TCIM, TFPI2, WSB2, SLC39A6, BASP1, SERPINF1, ANK2, LCP1, CLGN, ODC1, PTGER3, ACACA, ADIPOQ, LGALS2, CYP1B1, CCL19, AGR2, COTL1, ZFPM2,
PFKP, CD36, SMC1A, NDRG1, TUBG1, KRT19, XIC, P4HTM, SEMA3C, CD8A, CXCL9, CHGB, PDE4D, MAOA, CIDEC, ARG2, HS3ST1, PDHX, PCDH9, PIP, MAF, ZNF331, MRPL12, CENPX, SFRP1,
HOXC6, PBX3, TRPM4, TIMM17B, ADO, IDO1, SRC, NKX3-1, SPAG9, KCNJ16, PLIN1, BANK1, ALDH1A3, AKR1C2, ZBTB20, PRAME, GGT1, AKAP12, REG1A, WT1, OLFM1, SNRNP70, ADAM28, UCP2, MYH11,
GZMB, COPS7A, SLC7A7, DYNC2H1, RGL2, PTPRM, IRF8, CNP, TMEM135, RFC5, SIRT7, THAP12, PSMC5, PRKCA, NLGN4X, PDZRN3, RAB5C, CYC1, ADAMTS5, STUB1, CALCA, ABHD6, MMP7, VAV3, ARHGAP25,
POSTN, CCL21, ANPEP, TOX3, NUP85, GATA2, NELL1, SIDT2, GFPT2, CXCL13, LUC7L3, HLA-DMB, MRPS7, CTNNAL1, COL15A1, ZNF532, TPD52L2, MS4A6A, CORO1C, CNN1, SRSF1, DGKD, MCM7, ACKR1, CDR2L,
ANXA5, TARP, PDK4, PFN2, YBX3, PGC, CADM1, GZMK, HOMER1, IMPA2, GPATCH8, DCXR, SNF8, GYG2, IPO5, FHL1, EFHD2, IRS2, CFD, MGAM, NPLOC4, CCDC92, CCL5, ACSL1, PRKAR2B,
SPART, OTUD3, THBS4, PLCB3, TOM1L1, NEUROD1, BHLHE41, NCAPD3, CDK5RAP3, CHN1, MXRA7, PHB1, ASPH, ELOVL5, UTP18, RTN1, GOLGA8A, FMO1, HSPB8, ELK3, GPS1, CPD, PDLIM5, TGM2, SLC10A2,
HUWE1, NR4A2, ZWINT, PIEZO1, STAT4, PDZK1, TLK2, GRB7, ABCC4, GPC3, ZEB2, FGF1, EXOC7, CRY1, LMNB2, UCKL1, SYNM, ITK, ZMAT4, RIN2, ANKRD12, SRSF7, MAP2K6, PAK1, TIMP4,
DDX39A, FTSJ3, EFHC1, TRIP13, ACOT7, TGFB1, FSD1, EPB41L3, P2RY14, APLP2, DHRS11, ADCY7, PPP2R1B, TNFRSF1B, P4HB, STK39, GYS1, CSAD, CYP24A1, DUS1L, NUSAP1, RDX, GPM6A, VLDLR, ZNF589,
PTPRN2, LRBA, MED13, CD8B, PICALM, OR51E2, RERE, PAX6, CTSW, UCHL1, SEMA6A, TNIK, NUP62, SMARCA1, SSRP1, PSME3, GALNT7, SAMD4A, ZDHHC17, TYK2, NAA40, CHRNA3, NAV3, CACNA1D, ACTG2
